Perturbed factor: RELB (DataSet_03_227)
Species: Homo sapiens
Database: KnockTF
Method: differential expression after knockdown or knockout of a transcription factor or cofactor; direction is not given

Most changed genes, in the source's order (500):
KRT6A, KRT17, TGFBI, ACTG2, KRT5, IL1A, TACSTD2, KRT14, PRICKLE1, KRT19, S100A2, LTB, SERPINB5, ALDH1A3, SPOCK2, S100A4, LAMC2, LCP1, CD247, COL17A1, FGFBP1, CCL5, IFITM1, LTA, IL1B,
GTSF1, GSTP1, THBS1, CAV1, LAMA5, TNFRSF12A, SERPINB2, GJB2, RPS4Y1, TNFRSF21, COL7A1, CORO1A, ERRFI1, CD3D, CCND1, KRT16, WAS, SFN, MT1E, SOWAHC, BASP1, SCNN1A, G0S2, F3, PERP,
SNAI2, SRGN, P3H2, ITM2A, JAG1, ARHGAP15, DKK3, RAB38, LAMB3, CRIP1, DSG2, NKD2, PLCH2, DUSP1, EGR1, S100A16, RAB32, SERPINE1, MYB, ITGB2, KRT86, ARHGEF6, PAM, ALDH7A1, IER3,
CDH1, DCBLD2, CDH3, PDLIM1, PHLDA1, HCLS1, HLA-DQA1, IL20RB, CD6, CD52, TP63, CD24, GMFG, LAMA3, FOS, TCEAL3, CYBA, PSAT1, KRT6B, CAV2, PLOD2, IGF2BP2, HTRA1, CST3, CCR7,
ITGAV, SOX15, LEF1, CDKN1A, NFIB, GADD45A, CNN3, GPX3, IL32, TMEM200A, RAI14, ANXA8, GLDC, PPP1R14C, SEMA4D, RHBDF1, TEAD4, FERMT1, SERPINB7, HBEGF, PLS3, IFITM3, STC2, CD9, PROM2,
E2F2, NT5E, LAMC1, PRSS8, GYPC, HCST, ALOX5AP, ELL2, KIR2DL3, PLAC8, HLA-DPA1, NDRG1, FGD3, PLEK, CTSV, PTHLH, PXDN, SLPI, PPIC, TUBB6, TM4SF1, ZNF185, PVRIG, MYO1B, BEX3,
DSG3, IRX3, P4HA2, RHOD, LOC606724, APOBEC3G, CEBPD, YAP1, SAT1, GJA1, LRRC26, IRX4, ARHGAP21, H1-0, SIRPA, RUNX3, CAMK2N1, AXL, MYOF, CDS1, FOXD1, NINJ2, PTGR1, CD48, RAB31,
NAPRT, ITGB1, LAD1, ANXA3, TCEAL9, CLDN1, PTPRF, AOX1, MAOA, PTGS2, HLA-DMB, ATF5, ACVR1, MATK, CD74, CAMSAP2, BCAR3, TFPI2, FOLR3, FSCN1, BCL2L2, BST2, TPM2, RPS4Y2, TCEAL4,
GDF15, CMTM7, AKR1C3, ZNF358, ITGB5, MYO10, TNFRSF1B, ANGPTL4, PLCG2, CD96, NHERF1, ADM, FOXA2, NME4, JUN, OSBPL10, KIR3DL2, PDPN, SGCE, SULF2, SLFN11, DOCK2, PEAR1, CALD1, TRNP1,
GBP2, COBLL1, PLEK2, CTSL, MSX1, ANXA1, RND3, GPR87, MGST1, UPP1, ATP1B1, YES1, ASAP2, TFAP2A, CFD, ST6GALNAC2, SPRY2, CXCR4, LTBR, KRT81, IGFBP7, SNCA, PYGL, RASSF2, TGFA,
KLF5, INPP4B, PDGFC, MALL, SH3BP4, FRMD6, LIMA1, AIG1, MFNG, COL4A1, ITGA2, FAM131A, LIPG, ANXA8L1, LY96, EFEMP1, PAQR8, NCKAP1L, MCM2, ADRB2, NNMT, ICAM2, ATL3, STMN3, PITX1,
FLRT3, RIN2, MT1G, ITGA6, PAWR, CD70, MTAP, PROCR, S100A9, SFRP1, FNDC3B, EPDR1, HLA-DRA, AHNAK2, FEZ1, CAP2, DSP, CDH13, EFNB2, TICAM2, LITAF, ZFP36L1, ARHGDIB, ITGA3, ZBED2,
CARD10, CLCA2, EIF1AY, ARHGEF10, ARHGAP9, PRSS23, SH3RF2, VARS2, SDC4, MTSS1, TSPAN13, RCSD1, KLF9, SLC22A15, COL4A5, AKR1C4, FSTL1, TMEM40, RTTN, ADGRG1, EFNA1, LOC644936, TMEM154, PRF1, LARP6,
TPBG, CYP27B1, KIR2DL4, PI3, PFN2, RNASE7, MOCOS, RASAL3, TJP1, THY1, RTKN, PTGFRN, FJX1, KLHL9, SDC1, TNFRSF10B, MPZL2, LAT, VEGFC, CLEC16A, DSC3, CDKN2A, EPAS1, LPAR1, HES4,
NRIP1, AUTS2, IRX2, FERMT2, SCRN1, HSPB1, APP, ARHGAP4, MT1A, PRRG2, PLEKHG3, ELOVL4, WASL, LRIG1, SLC16A3, CAPRIN2, PTPRCAP, SNHG8, GNG12, TIMP1, ALCAM, TANC2, HSF2BP, COCH, EMILIN2,
ACTA2, RAB33A, DSE, MYO1G, MT2A, SPIRE1, IL33R, PHLDB1, S100A8, MIR503HG, CA2, PTPRK, MT1X, LIME1, CD38, HIF1A, GRPEL2, CENPV, FERMT3, TAGLN, FKBP9P1, PALLD, P2RY10, SRPX, SCARB2,
PLD6, GALM, SACK1A, NXN, RDX, PTK7, SERPINB1, NKX2-2, CDC42EP5, ABHD8, NUAK1, PLEKHO1, SCG5, COL16A1, SERINC2, CMBL, ALDH5A1, MMP1, CTNNA1, CTSZ, ICAM3, SYTL3, PLAU, S100A14, MCM3,
TMEM51, PPP1R16B, IRF6, RPL39L, CDC50B, SEMA3C, MCM6, TGFBR2, RHOB, LIN28B, SHC1, INA, EREG, CD79B, KCTD11, SYT11, KCNMB1, S100A3, PHF19, DUSP5, PACSIN1, PRPH, GSTO2, FLJ40504, CEBPB,
ANXA5, MAP4K1, PPP4R1, GPT2, SPATS2L, CCR4, KDM5B, FNBP1, CUEDC2, TTLL11, ANXA2P1, TBC1D2, TPST1, ACAA2, IRF1, FST, CBS, PMEPA1, CDT1, MACROH2A2, CERS6, FAM174B, CCNA1, CDR2L, FLNC,
MET, PRSS3, IL13RA1, NCKAP1, RGS2, TGIF1, CRIP2, PCED1B, GOLT1B, CA12, HOMER3, SLC16A10, CLTB, NFIL3, PARVG, STAT5A, CNOT6, NETO2, MARCKSL1, EPHA2, TRIB1, LYN, NPTX1, ALDH3A1, TAX1BP3
